# RB1 KD human GSE50532 sample 618

Organism: Homo sapiens
Source: Enrichr library Gene Perturbations from GEO
Set type: genes differentially expressed after knockdown, knockout, mutation or overexpression of the named gene
Resource: http://www.ncbi.nlm.nih.gov/geo/

Up-regulated or higher (260):
PRTFDC1, ZCCHC18, ANK3, PHGDH, FBXL21P, CDC25A, TEX15, PDGFRA, PDE10A, RAB39A, LAMA1, ZBED10P, DOCK3, RCL1, MMP1, CYTL1, MANEAL, A2M, UNC13A, POLR1HASP, STK26, PSPH, KIAA1549L, SNORD25, GALNT14,
ICE1, MED12L, CCDC144BP, RNU5D-1, HHIP, OVOS2P, FERMT1, KCNG3, FZD3, AMPH, UQCC5, FASTKD3, FAM106C, H2BP1, SLFN13, SLC25A21, ERVMER34-1, ZYG11A, ZFP57, FRMD3, IL17RB, B3GALT5, DAPK1, MRPS17, SLC16A6,
RNU4-2, EXOSC3, LOC646903, JAKMIP2, SNORA74A, WARS2, H3C7, H2BC10, LRFN5, GBA2, P3H2, H1-1, PUM3, SV2A, MYH10, HPDL, ACTR3C, SCUBE3, TRIM52, HENMT1, LPL, MCC, TNFRSF19, PTPRD, CCDC144CP,
ASTN1, MRPS21, EPB41L3, RNF144A, MIR19B1, RUMY4, HOXA9, CHCHD3, FBN2, FAM124B, ATP5MG, GLB1L2, LIPG, CENPV, TIAM1, GDAP1, TM4SF18, ANKRD36, GPR63, KIAA0040, MT1M, LEF1, ENPP1, RPP14, VCAN,
ATAD3B, SNORA75, LINC00189, NRN1, SLC7A3, TAGLN3, H1-3, WDR77, BEND4, IL31RA, SNHG17, H4C5, H2AC21, CECR2, MIR600HG, TRPC3, ACP6, RRAGD, IGF2BP1, MBNL3, KIF5C, GALNT3, MRPL20, TMSB15A, PDZRN3,
EDNRA, SFRP1, UGT8, ADGRL1, BMP7, PYGL, DLX5, SYTL5, DPY19L2P2, NSUN2, STON2, PWWP3B, TTF2, SNORA6, SNORA7B, LGR5, PLEKHH2, ABTB3, RANBP17, SMOC1, ADGRL2, CBS, EXPH5, STAC, CDH13,
JAM3, PTPN22, SINHCAF, JPH1, MYO10, ANKRD18A, PRRX1, CKMT1A, ST6GAL2, KLHL4, TBX20, H2BC6, PDE3A, SORL1, SNORD64, RPL32, SERPINF1, SCLY, PEG10, SEL1L3, SNORD14E, SNORA27, DMC1, H4C13, PRSS3P2,
SLAIN1, MAGI1, RUMY1, CMBL, ADAMTS3, TSLIG1, ZNF711, CPVL, SORT1, COX7B, SULF2, STK32B, CCNB1IP1, GPM6B, GSTM3, ZNF713, CDCP1, ZNF232, IQCJ, ERRFI1, HOXA11, GRAMD1B, PRXL2A, H3C8, PLBD1,
TBX15, GRAP, MERTK, H2AC7, TRNT1, H2BC7, SLC7A2, SEPTIN14P20, PLAGL2, MRPL21, CNTNAP3, HAS2, RNU5E-1, ANGPT2, SLC9A3-OT1, SLC27A2, SNORD32A, SFMBT2, IGSF3, OSBPL10, CDCA7, COCH, KCTD14, GPC4, PRAME,
NUP210, CLMN, CMTM8, ARHGAP11B, LYAR, FGF7P6, GAL, PLEKHG4B, PDE3B, FOXR1, CLPTM1L, IL10RA, B3GALT5-AS1, B3GALT1, TDO2, PDE8B, POGLUT3, E2F5, STK33, FRMD4B, CCDC88C, SNORD14C, BGN, RHOJ, RNU5A-1,
CHD7, ERMP1, RIPK4, EEF1A2, TRPA1, CCND2, FAM81A, H1-0, QPCT, LPAR3

Down-regulated or lower (340):
ABCA1, ABCC3, ABCC9, ABI3BP, ABLIM3, ACSL5, ADAM12, ADAMTS1, ADAMTS2, ADGRE5, ADGRL4, AIM2, AKR1C1, AKR1C3, AKR1E2, ALPK1, ANGPT1, AOX1, APBB1IP, APCDD1L, APOL2, ARHGAP31, ARHGEF6, ARRDC4, ASAP2,
ASB7, ATXN7L3B, B4GALNT1, BEX1, BLVRB, BNIP3, BNIP3L, BST2, BTN3A1, BTN3A3, C1R, C1S, C3, CALHM5, CAPS2, CARD6, CAVIN1, CCDC80, CCL2, CCN2, CCN3, CCNG2, CCT2, CD276, CD68,
CDH6, CDK4, CDR1, CEP112, CERS3, CFAP263, CFAP70, CFB, CFH, CLDN1, CLEC2B, CLU, CNNM1, COL12A1, COL6A1, COPZ2, CPM, CRAT, CREB3L1, CSAG1, CST1, CTSB, CTSD, CXCL12, CXCL8,
DAB2, DCN, DDIT3, DDX43, DEPP1, DEPTOR, DGKA, DHX58, DIO2, DKK1, DNAJB4, DNM3, DPP4, DSEL, DST, DUSP10, ECM1, EDIL3, EDN1, EHD2, ELMO1, ENO2, EPYC, EVI2B, F3,
FADS3, FAM114A1, FAM133A, FAM174B, FAM76A, FAP, FAT4, FBXO32, FGD6, FMO3, FN1, FOXG1, FRS2, FURIN, GABRA3, GALC, GAS6, GBP3, GCA, GCC2, GCOM1, GIPC1, GLT8D2, GOLGA6B, GOLGA6C,
GPRC5B, GRAMD2B, GRN, GSTT1, HACD4, HBEGF, HCLS1, HDDC3, HLA-E, HLA-F, HPCAL1, HSPA1A, HSPA1B, HSPB8, IFI35, IFI44, IFI44L, IFI6, IFIH1, IFIT1, IFIT2, IFIT3, IFITM10, IFNGR1, IGFBP3,
IL1B, IL1R1, IL1RAP, IL6, INSIG2, ITGA5, KCNMB4, KPRP, KRR1, KYNU, LGALS3BP, LIMK1, LINS1, LMNA, LOX, LOXL2, LPAR1, LRP1, LRRC17, LUM, LXN, LY96, MAGEC2, MAGED1, MARCHF9,
MARCKS, MDM2, METTL13, MFAP5, MFGE8, MGP, MME, MMP2, MMP3, MOSPD2, MTAP, MVP, MX1, MX2, MYLK, MYPN, NAV2, NDRG1, NDUFA12, NIPAL3, NMRAL2P, NR1D1, NR2C1, NSFL1C, NTN4,
NUDT5, OAS1, OAS2, ODR4, OS9, P4HA2, PAFAH2, PARP9, PCAT4, PCDH10, PCDH18, PCDHB13, PCDHB16, PCDHB2, PCDHB9, PCOTH, PDE1C, PDE5A, PIEZO2, PIGC, PLAAT3, PLAGL1, PLAT, PLK2, PLOD1,
PLOD2, PLSCR4, PLXNB2, PNPLA4, PPP1R3C, PPP2R3A, PRXL2C, PSG4, PSG5, PSG7, PTGFR, PTGS2, PTPRB, RAB3IP, RAC2, RB1, RCN3, RGMB, RGS4, RHBDD1, RHBDF2, RND3, RNF182, RRAS, SAMD9,
SAMD9L, SCN9A, SEC14L2, SEC61A2, SEMA3C, SEMA5A, SERPINB7, SERPINE1, SERPINE2, SGMS2, SH2D4A, SLC14A1, SLC16A4, SLC28A3, SLC35E3, SLC44A2, SLCO1B3, SLIT2, SLITRK6, SLPI, SMIM14, SPARC, SPATA18, SRGN, STC1,
STEAP1, STEAP1B, STING1, STOM, STS, SUCO, SULF1, TAGLN, TBC1D2, TBC1D20, TBC1D8B, TCP11L2, TENM2, TES, TFPI2, TGFB2, TGM2, THY1, TIMP2, TIMP3, TMBIM4, TMEM171, TMEM45A, TMEM47, TNFAIP2,
TNFAIP3, TNFAIP6, TNFRSF10D, TNFRSF11B, TNFSF10, TNNT2, TP53INP1, TPR, TRIM22, TRIM59, TSPAN31, TTC23, TUBA1A, UBA7, UCHL3, UNC45A, UTRN, VASN, VEPH1, VPS33B, VPS35L, VWA5A, YEATS4, ZFP30, ZNF257,
ZNF28, ZNF283, ZNF287, ZNF383, ZNF404, ZNF420, ZNF528, ZNF542P, ZNF569, ZNF570, ZNF583, ZNF611, ZNF626, ZNF737, ZNF93

Study: GSE50532
